Organism: Mus musculus
Source: Enrichr library Gene Perturbations from GEO
Set type: genes differentially expressed after knockdown, knockout, mutation or overexpression of the named gene
Resource: http://www.ncbi.nlm.nih.gov/geo/

Up-regulated or higher (304):
Rec8, Eif2s1, Cst9, A330001L22Rik, Prss46, Tas1r1, Cldn5, Blnk, E130119H09Rik, Pmel, Actl7b, Zfp647, Asap3, H2-Ab1, Cdrt4, Fam229a, Btnl2, Sh3rf2, Mtnr1a, Tcstv6a, Gnb3, Vwa7, Adcyap1, Gucy2c, 2810430I11Rik,
Gkn3, 4933434C23Rik, D8Ertd317e, 5930430O07Rik, Prl, Rab25, Elf3, Gm10036, AU045717, Tbc1d10c, Gm9933, 5830440H09Rik, GM2397, Tinag, Irf1, Astl, Gprc6a, A930007I19Rik, Qrich2, Eva1a, Igtp, Cbr3, Spint1, Prl2a1, B230303O12Rik,
Actl10, 4922502N22Rik, C77494, Zfp677, Cd72, 1810064F22Rik, Sspo, Ccdc183, 5033425G24Rik, Nptx2, Ftx, 4930507A01Rik, Tac4, 3110018I06Rik, Aldh16a1, 1700027F06Rik, P2rx2, GM19974, D030051J21Rik, H2-Q2, Il15, Sox18, Slitrk6, Abcg8, C030023E24Rik,
Gab3, 1700104B16Rik, Plin4, Prss50, Agtr1a, Eps8l2, Mmp9, Gsx1, Gm9946, D6Ertd588e, Fam209, Lag3, Gm17227, Ceacam18, Sycp3, A330084C13Rik, Tia1, B230217O12Rik, 2610021A01Rik, Gm7536, E130102C15Rik, Fcgbp, Gbp2b, Myom1, Adamts6,
Erdr1x, Adamtsl3, Ccr10, Cartpt, F9, Pou1f1, Ghrhr, Exosc6, 4731417B20Rik, 4932702P03Rik, Crisp1, Pou3f2, Spag8, B230354O11Rik, 2810047C21Rik1, Fam111a, Myo7b, AU022194, Gm14198, Shbg, Dnajc5g, Csf2rb, Tafa3, H2-Q7, Cavin4,
Lrrn4, AI853502, Bfsp2, Cnmd, Fat4, Furin, Mboat4, G530011O06Rik, Siglecl2, Derl3, Mcemp1, Crybb1, D10Ertd533e, Ccl5, Gal, Zfp867, Cybrd1, BB211804, 4930426D05Rik, Oas2, Atxn7l1os2, Izumo3, 5730403I07Rik, D2Ertd623e, Uox,
Spem1, Ror2, Best2, Gm12689, Igkv6-25, Srsf12, Haao, Il21r, Serpina1b, 4930488B22Rik, Gal3st2, D730002M21Rik, Gm7367, Dnai1, Tgtp1, Bsnd, Ahsg, Igh-VJ558, Nags, Ift88os, Krtap10-4, Oca2, AU022255, Cox8c, Rgs14,
Gh, Plut, Phf11d, Pcmtd2, 5730433K22Rik, Tcp11, AI662245, Mirlet7b, Mpeg1, Mex3b, Mymk, Cga, Slc9b2, Eno1, LOC100505027, A130094D17Rik, 4930524J08Rik, Pramex1, Lmod1, H2-Q6, 0710001D07Rik, Mir124-2hg, Gm7420, Npy2r, Hepacam2,
Tbx19, Actc1dt, Obscn, Frem2, Asb9, Fam24b, Ngf, Dpm3, Hcrt, Cntn5, AI662501, Tmem89, C230006B20, Cldn9, Mrgprf, 9230112E08Rik, Cyp2b13, Ap1g2, Polm, Dguok, Adrb2, Apoc1, AI506816, 5830433D23Rik, 2900022M07Rik,
4930435F05Rik, 2210406O10Rik, Cdcp1, Upk2, Dlx6os2, Cxcl13, E430024C06RIK, Gm19605, GM3426, Gvin1, Igkv8-30, 6030468B19Rik, Jchain, 1810008B01Rik, Taf9-ps, E130002L11Rik, Snap25, Cldn7, Mir682, Kcnt2, GM20034, Smok3a, BC021614, Igkj1, BC028789,
Spaca4, Pmch, 4921539H07Rik, Klk1b21, Pcdhb6, 4930592C13Rik, 4930517N10Rik, Itgal, LOC100505062, B430319G15Rik, Fimp1, Ppip5k2, 3200001D21Rik, Gm2897, AA409749, Myom3, 6720475J19Rik, Itpkb, Vwc2, Trpa1, D9Ertd292e, Glo1, Wsb1, C79946, 1810013A23Rik,
Gm15622, Nlrc5, Calcr, Igkv6-20, Spata25, D8Wsu26e, Hrg, Nrg1, Xlr4c, Adam21, Cd74, Spata31d1d, AU015621, Gm19579, Znrf4, Reg1, Gm3373, Pomc, AU020745, Fbxo24, AU022793, Sirt6, AY761184, Mpo, 1700048F04Rik, Gm14964,
Oasl1, 3110038A09Rik, B2m

Down-regulated or lower (296):
Relb, LOC100503215, Dll1, Ccr7, 1700015C15Rik, B130052P14Rik, Dynlt5, C330006P03Rik, Hoxb5, Twist2, Casq2, A930003A15Rik, Meiob, D9Wsu90e, Rgma, Slc30a8, Mmel1, Lppos, AU042410, Mageb16, Cryba1, LOC101056043, Rdh9, 5830400J07Rik, Itln1,
Zfp58, Coxfa4l3, Gm2192, Rbm12b1, Gdf10, 2310047K21Rik, Aspg, Eya2, 6330525I24Rik, Ssxb1, Clca2, Slc26a10, 5830436I19RIK, Ubxn8, Gng8, Fam186a, Rrp8, LOC100040645, Tnfrsf22, Myrf, Trip6, Gm15122, Gpat3, H3c14, Lum,
Trim13, Slc25a23, B3gnt9, Cripto, Pigo, C4bp, 4930557J02Rik, Cfap263, D8Ertd572e, Spata31f1b, Lgi4, Ttr, Gpc2, Cyb5rl, Tnxb, LOC100504708, Zmynd12, Foxp1, Kcnj14, Mid1, 9330171B17Rik, Pink1, Hbb-b2, Cd99, Tent5c,
Kcnj12, Rsl1, Abcc9, 5730460C07Rik, Zglp1, 2410017I17Rik, 9230104K21Rik, Hbb-b1, Carlr, E330020D12Rik, Ncapg2, Alyreffm10, C530005A16Rik, D8Ertd620e, Rrad, 6720407P12Rik, Mup7, Sox8, 1700007E05Rik, Gm9895, Depdc7, Zfp389, Arap2, Pdk4, Gm10638,
Cabp7, Nop58, Trpv1, C1ra, Nynrin, Sema3g, 3830408D07Rik, Tal1, Alas2, Apold1, Ear1, BC028471, 4930423K06Rik, Rsph4a, Vax2os, Tmod4, GM7111, Fam20a, Chtf18, 2610007B07Rik, Trim63, Xkr6, Tmem98, Rps15a-ps6, Gimap9,
Nlrp4f, Egr1, 4930579G24Rik, H2bc18, Stab1, Tkfc, C030007I01Rik, Gm19439, 6720418B01Rik, C8g, A130004G11Rik, Wdsub1, Dusp4, 1700022F17Rik, 6030422H21Rik, Gm6658, Ctla2a, Spink10, Pigm, Cdkn1c, Adamtsl4, LOC553090, Lyz1, Ccl27b, Drd3,
2810455B08Rik, Fosb, Gm15958, Astn2, Dmkn, Bnc1, Fabp7, E430014B02Rik, Wfdc2, 1810009N02Rik, Slc35c1, Hba-a1, H3c15, Fos, H3c4, P2ry14, Thbs3, Spr, Pwwp4a, Pcdh1, Gan, Zfp85os, Sbsn, 4930440C22Rik, Ceacam15,
B130024G19Rik, 2700005E23Rik, Tcim, LOC102635985, Ccdc25, Pou6f1, Tmem181a, Ccl27al, Them7, Alox8, Gm3893, 9830004L10Rik, Slc39a2, Clta, Tnnc1, Vmn1r30, Slc7a9, Ifit1, D1Ertd164e, Fibin, Hspa1a, Gsto2, Accsl, Det1, Slc45a3,
Irx5, Sult6b1, AA763515, Ascc2, Fap, Galt, B430105G09Rik, GM19831, Lncpint, Cnga4, Lamb3, Rnf38, Dnase1l2, Xrcc3, LOC100505274, Mbl2, Col13a1, Lbhd2, 5730409N24Rik, Rab20, LOC100048884, Dnajb1, B3gnt8, Zfp696, Avp,
Extl1, Tlr5, Cideb, 2610306M01Rik, 9030407C09Rik, Ada, LOC100503611, Pcdhb12, Itgb4, Pcdhb8, Epha6, Xylb, 2700029L08Rik, Pcdhb3, Hspa1b, Emilin2, C030013G03Rik, S1pr5, Ruvbl1, Kcne5, Gm21953, Atf3, Mt1, Gpr165, Arrdc2,
Barhl2, Nckap5, Ifi27l2b, Gnb1l, Gpr3, Fbxo32, Naif1, Gjb2, Fcna, Rgl3, C80425, Fosl2, Cdr1os, Gm13112, 9530019H20Rik, Tmem182, AI315376, Aldh1l1, Anxa4, BC025920, Cep83os, Pdlim2, Gm3892, Fmo5, Kcnj8,
Crtam, Scarf1, A330094K24Rik, 3110027N22Rik, DXErtd242e, Peg10, Rgs1, Retnlb, Ddit4, Dlg2, Catspere2, Klf2, Ifi27l2a, Prrx2, Zfp735, BC062258, Ccl19, Morn5, 4930511J24Rik, Agmat, Prkag2os1

Gene list: Pink1 KO mouse GSE60413 sample 2267
Study: GSE60413
